Gene list: MAPK1_knockdown_45_GSE12291
Species: Homo sapiens
Database: Enrichr library Kinase Perturbations from GEO
Study: GSE12291
Set type: genes differentially expressed after knockdown, knockout, mutation or overexpression of the named gene
Resource: http://www.ncbi.nlm.nih.gov/geo/

Up-regulated or higher (300):
SSH2, TOP1, ARMC3, ARRDC2, AIFM3, UFSP2, COL26A1, IRAK1BP1, TRIP12, KIAA1614, NAXD, IRX5, RAD51B, LAMTOR3, CAMKV, MCTP2, ASB4, SP2, EGFL6, DET1, LGALS12, LVRN, MSANTD4, CBL, TRIM3,
ATAD3B, ASTE1, CLUH, LINC00968, ADCY3, MKS1, SKAP2, CCNJ, KCTD2, PIK3C3, HTATSF1, AGFG2, MARCHF6, DGKE, SLC16A2, GPR34, EPAS1, POU2F1, LYLDT1, IP6K2, OVCH1, ELP4, LGALS4, BMX, DYRK1A,
CTNNA2, ARL5A, EFL1, CCDC14, SLC45A4, B3GALT2, SLC71A1, CDK14, TRAF3IP2, SH3PXD2A, MSL2, GNG3, TSHZ2, WDR27, EIF5A2, LRFN5, CFAP20DC, SMPDL3B, DDX46, ABCA3, CLTCL1, IFT122, MYO1E, KRT74, TSC22D1,
SLC23A3, SYNGAP1, IFI44, STAG1, DCT, PLAC8L1, HLA-DPB1, ARHGEF7, TPD52, PLPPR5, CHCHD3, BSG, SMIM24, UFL1, MEMO1, GPD2, ACAA2, DNAAF1, ATP5F1C, PSEN1, MAP3K5, RPAP2, ZNF451, CCDC59, C4BPB,
STARD4, FANCD2OS, NELFA, KRABD3, AP3M1, OTUD4, TGFBRAP1, SNUPN, BMAL1, TRAPPC8, ARHGEF1, CYP2R1, CLDN1, SLC35F3, ANKFY1, KIAA1217, ASXL1, SFPQ, JADE1, DOCK11, AQP7, TP53BP2, FLT1, MBP, FAM87B,
CDK9, DST, CCM2, ZNF155, EHD3, FOXN3, PARD3B, AGXT2, LOC101927204, GALNT15, PDZD2, GRIA3, STEAP1, SPARCL1, AMHR2, TARBP2, R3HDM1, CDIPT, TBC1D16, MAST2, FAM209B, KCNK12, REPIN1, NR3C2, FGGY,
KIF11, RNF213, HECTD4, CELSR1, HERC4, CIMAP1B, IKZF3, STBD1, IGF2BP1, CHI3L2, PPY2P, NUP93, PRRG4, ZC3H12D, HSPA4L, BCL6, CLCN5, PAX5, PRKACB, RBM6, FSD1, CCNY, MYRIP, BCL2L1, PDYN,
PHF20L1, NBAS, TMEM117, BBX, PCYT1B, TIMM10B, ZNF559, CETN3, SRSF11, CSMD1, SLC17A8, CCNE2, PLPPR2, TIMM50, CRIPTO, ZDHHC9, TMEM140, PRRC2C, RAB3A, MTCL1, CDK13, PLPPR1, NELL1, MED21, IPPK,
DNAAF10, HOMEZ, PCGF3, PTGS1, CHKA, SAR1B, PTAR1, TRIM15, COG1, VANGL1, SLC25A15, CDK5RAP2, BTBD2, ZIC4, ANKRD12, NOSIP, TPM2, DNASE1L2, SPOCK1, ADAMTS3, SIPA1L1, SLC22A17, USP32, KIZ, COQ10B,
ZBED4, MLIP, KREMEN1, DCDC2, SPAG16, PCF11, PI4K2B, HTT, DRD5, ZSCAN2, IRX2, MDGA2, ZNF519, FAM167A, EPPIN, SGCD, ZCCHC8, VSIG2, SPP1, RPRD1A, CASP10, ASPA, DDO, NCOA6, ABI3BP,
EIF2B2, ADAMTS5, KATNAL2, PDE5A, RAB11FIP2, CEPT1, FCHSD2, FEV, SEC24D, CLIP4, LRRC28, NEK4, ALAS2, FAM234B, RAD54L2, CDC50B, UBA6, PRDM16, NRN1, UNC5A, DHX29, LSM11, ARHGAP36, ARMC9, ZNF395,
PDE8A, PRICKLE1, CYFIP1, PALS1, FAM120B, CTTNBP2NL, GRIN2A, TIMP4, SLC37A1, EBF1, MAP2K4, SEC24B, SPTB, PRRT1, NCOR2, FOXM1, IFI16, COPG2, PRTG, ELMO2, RNF138, ZDHHC4, GPC3, XRCC4, WDR7

Down-regulated or lower (300):
ACAP3, ACBD6, ADAMTS1, ADGRF3, ADTRP, AFF3, AIG1, AKAP14, ANKRD55, ANKS1B, ANXA6, AP5Z1, APH1B, ARHGAP39, ARHGAP4, ARID1A, ASPH, ATP1A4, ATP2B3, ATXN1, AZI2, B3GNT5, BACE2, BATF2, BBS4,
BCAR3, BNIP2, BPIFB1, BTNL8, C1orf94, C3orf52, CALCRL, CATSPERG, CCDC85B, CCDC88C, CCDC93, CCNA1, CCNH, CD40, CD79A, CDH13, CDH23, CDK6, CDKN2B, CDS2, CELF2, CELF6, CERCAM, CHRDL2, CHST12,
CLDN10, CLTA, CMTM4, CNNM3, CNRIP1, COBL, COL14A1, COX6A2, CPD, CRCP, CRH, CSGALNACT1, CSNK1G3, CTNND1, CYB561D2, DAPK1, DCAF7, DCTN4, DDX4, DDX50, DHRS7, DNAAF11, DNER, DOCK1, DOCK5,
DORIP1, DPF3, DPY19L1, DYRK1B, DYRK2, EGFLAM-AS2, EGLN1, EIF3D, ERICH6, ETAA1, EXTL3, FAM171A1, FAM184A, FAM227B, FAN1, FBXL21P, FBXO38, FBXW11, FBXW7, FCAMR, FER, FHIT, FMN1, FOXD4L1, FOXO3,
FOXP4, FREM3, FRMD4B, FYN, GDF10, GIMAP6, GLI2, GLIS1, GLMP, GMPPB, GNB4, GPR161, GRM5, GSTK1, HAPLN1, HBBP1, HDAC9, HECTD2, HECW2, HNRNPU, HOTTIP, HOXD4, HPS4, HTR1B, HTR2A,
IGDCC3, ILK, INPP4B, INTS9, IP6K1, IRF4, ITFG1, ITGA9, ITGB3BP, ITPR1, JMY, KALRN, KCNJ1, KCNQ1, KCNS2, KIFC3, KIRREL2, KLK13, LAMA4, LCA5, LINC00458, LINC01365, LMOD2, LOC100129055, LOC100131174,
LOC100507530, LOC157931, LPP, LRTM1, MAP1B, MAP4K5, MAPK8IP2, MAPK8IP3, MAPRE2, MBNL2, MCF2L2, MEG9, MFAP3L, MGLL, MTURN, MVB12B, NACC1, NDUFA10, NDUFAF6, NEGR1, NFATC4, NIPBL, NOS1AP, NPIPA1, NRDE2,
NREP, NRF1, NRP1, NUBP1, ORMDL3, OSMR, OTULIN, PAAF1, PABIR1, PBX1, PCM1, PDC, PDPN, PDZK1P1, PELI1, PHC3, PIK3R3, PLAC1, PLCD4, PLEKHG2, POLR3B, PPFIBP2, PPM1A, PPME1, PPP1R42,
PPP2R2C, PPP3CB, PRRG3, PTPRJ, PTPRN2, PTPRR, QRICH2, QTMAN, RAB15, RAB3C, RABL6, REEP1, RELN, RGL1, RNF216, RNF8, RPL10A, RSPH3, RUNX1T1, SALL2, SAP30L, SART3, SCG3, SCN3B, SCUBE3,
SDHAF3, SEC23IP, SEPHS1, SERINC5, SERPINB2, SETD4, SGPP2, SH3GL3, SHE, SHMT2, SIRAL2, SLC16A7, SLC27A3, SLC30A7, SLC35B3, SLC68A1, SLC75A1, SMAD4, SNPH, SNTG1, SOX11, ST18, ST3GAL2, STN1, STPG3,
STX2, STX8, SV2C, TAP1, TDP2, TEKT3, TEX15, TFB1M, TINF2, TLCD1, TLCD3A, TM4SF4, TMED3, TMEM39A, TMPRSS9, TMTC1, TNFRSF8, TNFSF8, TPCN1, TPD52L3, TRAF6, TRIB1, TRIO, TRPC4, TRPM1,
TRPV4, TTC12, TTC39B, TTN, UNC5C, UNC79, USF3, USP15, USP39, UTP11, UTP15, WASHC5, XKR4, XKR7, XPNPEP1, XPR1, ZEB1, ZFPM2, ZNF211, ZNF345, ZNF438, ZNF607, ZNF608, ZNF782, ZZZ3
